TRMT12
Homo sapiens, CM4AI KOLF21J CRISPRi Gene Perturbation Atlas, Harmonizome

Up-regulated genes (207):
CFHR3, PMIS2, KCNJ1, GPR62, ACADL, TBX5, NLRP9, CALR3, DEFB135, SPAG8, RBM24, TMPRSS11F, CHRNG, IZUMO4, EPHA5, TPTE, GSC, SYNGR4, CXCL13, TRPC7, KCNA2, ECT2, ADGRA1, TIA1, ZNF436,
LIF, RSAD2, MS4A13, LPAR5, ZNF423, GRIK3, CCDC27, SLC35G5, NOTO, SNTN, PTK6, HERC3, ADAM18, UTP4, FRG2C, TUBB8B, NELL1, BRD4, ZBTB1, FOXD1, CER1, GJB5, GNA15, HTR3E, LY6G5C,
NLRP11, MYH7, APOL1, TECRL, MFAP5, TLE7, UTS2R, COL11A2, EIF4E1B, FAM153A, SLC22A9, NXPE2, FRMPD4, WNT11, CBX5, SUPT20HL2, BCL2L15, RGS3, TOR3A, DDX43, EDN2, ZNF705D, TAF7L, CASP4, TMEM86A,
IL23A, TMPRSS6, AGBL2, MUC16, TMPRSS3, CNTFR, GATA2, SLC10A5, SLC17A4, OSTN, TPRX1, RAB40A, TUBA4B, RBP4, PON1, SLC6A2, ALAS2, CRX, PAGE2, TARM1, KRT222, PCDHB12, TINF2, LTF, SLC31A2,
C8orf74, IL6, FGB, VPREB3, MAGEA12, CTXN3, PRAP1, TMEM132C, SLC26A1, CENPU, OR9H1, CPA2, HTD2, TXNDC8, ZCCHC18, PLEKHG7, RPP14, LACRT, HMX3, SLCO6A1, CLDN16, ANXA9, LRRC25, ALDH3A1, EPCIP,
ABCB1, CLIP4, CIMIP2B, DEFB131A, LCN15, CPT1C, HTR4, GBP3, MYL10, PF4V1, NT5DC4, NTRK1, TMEM86B, NCF1, ELOA2, DAPL1, RNASE10, MT1M, GGCX, NANOS1, MCHR2, TRABD, AMBP, CRYGB, SHISA7,
ARHGDIB, CSDE1, BECN2, SLC15A5, TRPM8, C3orf62, SAA2, NKX6-3, PNISR, PTGER2, ODF1, YTHDF3, CLN8, UBR1, ALOXE3, ADGRE3, PSD3, EHD1, NPIPB5, CPEB1, DCDC2C, CEACAM20, LIPC, HES7, PLA2G4A,
GAL3ST2, ULBP3, XPNPEP2, SHOX2, FASTKD1, CGB7, SOAT2, GRIA2, APOBEC1, CLCF1, FPR2, LASP1, RNASE11, GABRB1, OR56B2, STX19, KCNC2, ISLR, IL5, LOC122526780, CTXND2, THUMPD2, PATE3, UGT2B17, ZC3H11D,
SLC35D3, FNDC9, GPHRB, TCAF2, ZNF93, SMPD3, PLVAP
